# SMN1

Organism: Homo sapiens
Source: CM4AI KOLF21J CRISPRi Gene Perturbation Atlas, Harmonizome

Up-regulated genes (412):
MCAT, GPR37, CHD5, TXNDC15, MCF2, RPRM, COPS4, KCNK6, LDLRAD2, ALOX5, MSANTD3, DPEP3, DNAJC5, BICC1, POLR2M, DGKA, FNDC5, HAAO, MAP3K19, EDARADD, SCN1B, ZFYVE28, CNTNAP5, SLC39A7, SLC4A9,
FNDC11, ELFN2, FMO2, LARP4B, IQGAP3, LIMCH1, MAK, RRP12, DACH1, GPR180, HSPA1A, TERF2, ITGAM, ADAM21, CDADC1, MDFIC, COL10A1, TECTA, UBXN8, LGALS9, YPEL2, SORBS3, GIN1, NALCN, CD79B,
HYPK, SZT2, ZNF480, DTNA, ESPN, SRR, MAP6, ONECUT1, CTC1, GHRHR, CNMD, CDKN1C, LOC124902694, FHL2, ZBTB14, BRICD5, C20orf203, FBXO6, PKD1L2, CYB561, AKTIP, SAMHD1, CELA2B, SLC11A1, ICAM4,
UST, SFN, FHIP2A, FAM78B, BORCS6, HNMT, C16orf89, PCGF5, METRN, OVOL3, ZSCAN30, DYNC2LI1, KIFC3, AGPAT1, NRK, SRPRA, GPER1, HLA-DOA, ZNF865, MYB, CHGB, RTF2, ZC3H12D, NEDD9, GLI1,
ZNF85, GHR, LEMD1, RNF25, SUSD3, PFKFB2, GP6, IQCC, ZKSCAN8, PLA2G4A, FAM149A, ABCC10, OSMR, DMAP1, ZNF470, FES, CREBRF, TNFRSF25, EPM2AIP1, PHF11, ZNF574, CDCP2, ZBTB10, GPLD1, LRRC36,
PLLP, CCDC184, ACTN2, ELAPOR1, PSTPIP2, ADORA1, VCF2, TAP1, ABHD4, FAM151B, IL1RAPL1, GPRIN2, ZFTRAF1, MYG1, NFATC2, VGLL3, FZR1, COL4A3, TAF1A, RIPOR3, MRPS17, ANKRD35, UPRT, NRXN3, ZDHHC11,
SQOR, PLA2G4C, ELK1, SLC25A51, ZNF19, AKR1E2, IGDCC4, NECAP1, CHRM5, RPAP3, REL, CREB5, FERRY3, STAC3, OTUB2, NOMO3, NAA30, TRPM1, MRPS18C, SLC2A6, ZNF418, TINCR, JAM2, KCNMB3, GXYLT1,
SLC8A2, ERCC6, RCAN1, NTNG1, KAT5, ME3, SHF, ZNF664, XAB2, PDE10A, CYP2C19, MFSD6, OTX1, UNC13D, CASK, FBXO3, B9D1, TRMT2B, PCDHB16, TBC1D12, TNNT1, SGSH, BRD3OS, FBXO27, MEGF6,
SMARCA2, KCNN1, CHRNA1, SCT, EPPK1, CLHC1, TMEM120A, ASB18, CFAP410, SLC4A4, IGFBP6, PIGC, ZFP36, COPS7A, PARS2, CCDC200, ABCA3, IGSF23, PGM3, RIMOC1, ATP10D, IRF2BPL, SPNS1, ITPRID2, SORCS2,
ZNF546, MRPL53, FOXO3B, FERMT3, GCNT7, PYCR3, RANBP2, LIPG, GABRR3, COLEC11, TMEM125, PWWP3B, ODAD1, ABCA1, PDCD4, ARAF, SLC35F1, ENG, STMN2, MMUT, FURIN, SLC24A1, FOXA3, KHDC1, CCSAP,
TMEM62, CXCL17, EMP2, MS4A4E, WSCD2, CLCN3, EFCAB10, MVP, SEMA6C, HS1BP3, PLPP7, ECT2L, PLEKHA6, ANAPC13, MFSD2B, LIPT1, CDC42EP1, CHADL, SSX2IP, FIS1, NFATC1, APOL6, PRH1, F3, SFTPB,
ORMDL3, PUS3, NPR1, RNF19B, LRRC57, EPAS1, NEK5, IMMP2L, KLHDC9, BIVM, MS4A6A, APCDD1L, MRM1, CCDC97, RAB4B, HAUS5, RAI2, HELB, CASZ1, MAP3K8, CORIN, MCOLN1, LRRIQ1, SLC39A13, TMEM38B,
SLC45A3, RNASE1, ATAD3C, ZBTB46, ZNF337, GPA33, ITPKB, RANGAP1, NUAK2, MCM3AP, ANKRD23, LARP1, ENDOD1, DBR1, RBKS, VMA12, ZNF350, ISG20, SMPD4, SCAMP2, TADA2B, KCNJ9, PRIMPOL, ADRA1D, EMP3,
KCND1, SSTR2, TEPSIN, ST8SIA2, G0S2, TUBB4A, C1orf115, COLQ, SHOX, ZC3H12A, RBP5, CDC14A, SPATA12, ACTR5, ADHFE1, CHRNE, SMAGP, FBXL12, FOXO6, GRM4, SDK2, UBXN6, NAGA, GLI4, FAM229A,
RYBP, KIAA2012, JPH2, ABCA12, TRIM34, SH3BP1, FHL3, DHRS12, ZNF554, EFNA1, GPATCH1, ERV3-1-ZNF117, FMO1, MFSD12, ADGRE2, CCDC24, DDAH2, TMEM176B, PIGH, TTC12, SLC25A14, GABRA5, C1orf216, LIN37, KLF6,
PNKP, DUOX1, GDF15, MALL, DCDC2, CGREF1, NPHS1, DHRS4, ANKRD65, HAS2, LRP10, CHRNB4, SLC1A4, AEN, SLC12A6, NIPAL1, INPP5J, LCA5L, SLC22A13, NPY1R, AGAP5, SRSF12, NFKBIZ, SNX33, GOLGA6B,
INHBE, FOXB1, LEMD2, ITGA7, TMEM200A, PLAUR, USP39, ADAM19, SETDB2, WDR76, PDE4A, MOS
